Organism: Homo sapiens
Source: Enrichr library Sciplex Drug Perturbation Signatures 2025
Set type: genes differentially expressed after treatment with a drug or compound
Resource: https://jaspar.elixir.no/

Up-regulated or higher (499):
ABCA3, ABCC1, ABHD5, ABL1, ACER3, ACTG1, ACTR3, ADGRB3, ADNP, AGL, AGO2, AHCTF1, AHCYL1, AHI1, ALG8, AMBRA1, ANK1, ANKIB1, ANKRD27, ANKRD28, ANP32A, ANXA1, ANXA11, AP1S2, AQR,
ARHGAP11B, ARHGAP21, ARHGEF2, ARIH1, ARLN, ASCC1, ASCC3, ATAD2, ATG7, ATL2, ATM, ATP11B, ATP11C, ATP5F1A, ATP6V0A1, ATXN10, ATXN2L, BACH2, BAZ1B, BCLAF1, BCR, BLMH, BMPR1A, BRIP1, BSDC1,
BTBD9, C2CD2L, CAB39, CALCOCO2, CASK, CBFA2T3, CCM2, CCND3, CCS, CDC42, CDC73, CDK13, CDK17, CDKAL1, CENPE, CENPT, CEP104, CEP192, CEP290, CEP85L, CERT1, CHD1L, CHD8, CHORDC1, CHPT1,
CHST11, CMC4, CMIP, CNOT4, CNOT6, COA1, COL21A1, COLGALT2, COX19, CPED1, CRLF3, CRTAP, CSNK1D, CTNNB1, CTNS, CUX1, DAG1, DARS1, DBF4, DCTD, DDX42, DDX56, DHRS3, DHRS7B, DHX15,
DHX9, DIAPH3, DIP2A, DLGAP3, DMD, DMTF1, DNAJC11, DNAJC2, DNHD1, DNMBP, DNPEP, DOCK9, DOT1L, DRC8, DYRK1A, EDEM3, EEF2, EHBP1, EIF3J, EIF4B, EIF4G3, ELF2, ELOVL6, EPB41, ERBIN,
ERC1, ERC2, ERP44, ETNK1, EVI5, EXOC4, EXOC6, EXOSC10, FAF1, FAM193B, FAM78A, FANCA, FASTKD1, FBL, FBXO42, FBXW11, FLNB, FNBP1, FNDC3B, FOXO3, FRS2, FTO, FXN, GAB2, GABPB1,
GALK2, GALNT2, GAPVD1, GATAD2B, GCLC, GIGYF2, GLG1, GMDS, GOLM2, GOLPH3L, GPATCH2L, GPATCH8, GPD2, GPHRA, GSE1, GSTO1, GTF2IRD1, GTSF1, GULP1, H2BC5, HACD3, HEATR1, HECTD1, HERC2, HGS,
HIPK2, HNRNPC, HNRNPM, HSDL2, HSPA4, HSPA8, HSPH1, IARS1, IGF2BP2, IGF2BP3, IMMP2L, INTS2, INTS6L, INVS, IP6K1, IPO11, IPO9, IQGAP2, ITCH, ITPR1, JARID2, JMJD1C, KANSL1, KATNIP, KCNQ5,
KIAA0232, KIAA1958, KIF13A, KIF16B, KIF2A, KLHL18, KMT2D, KNOP1, LAMB1, LAMP1, LDLR, LMAN1, LMNA, LMNB2, LPIN2, LRRC40, LTBP1, LUZP1, LYPLA1, MACF1, MACO1, MAGI3, MAN1A1, MAN1A2, MAN2A1,
MAP2K1, MAP3K1, MAP3K20, MAP4, MAP4K5, MAPK1, MAPK6, MAPK8, MARF1, MBD5, MCFD2, MCMBP, MCPH1, MCU, MED13L, MED23, METTL15, MGST3, MKLN1, MKNK2, MLLT10, MMP12, MOB3A, MON2, MRPL37,
MRPS18A, MRPS18B, MRTFB, MSN, MTA3, MTPN, MYB, MYCBP2, NACC1, NAMPT, NCAPG, NCKAP1, NCOA1, NDUFAF2, NEDD4L, NFATC3, NFIA, NIBAN1, NLRP1, NMT2, NOL10, NOLC1, NSMAF, NSMCE2, NSUN6,
NT5C3A, NUFIP2, OARD1, ORC3, OSBP, OSBPL3, OXSR1, PACS1, PALS2, PAXIP1, PCMTD1, PDE3B, PDE7A, PDPK1, PDS5B, PGPEP1, PHF21A, PHIP, PHKB, PHTF1, PIGN, PKN2, PLCD1, POLK, POLR1B,
POU2F1, PPIH, PPM1H, PPP6R3, PRAME, PRELID2, PRKAR2B, PRKCB, PRKX, PRPF8, PSMD5, PTBP2, PTK2, PTPN11, PTPN4, RAB10, RAB31, RAD54L2, RAI14, RALA, RANBP9, RAPGEF2, RBM33, RCC2, RERE,
RESF1, REXO1, REXO4, RFC3, RHOBTB3, RICTOR, RILPL1, RIOK3, RLF, RMDN3, RNF24, RNF4, ROCK2, RORA, RPAP3, RPL18, RPL5, RPL7L1, RPS17, RPS23, RPS6KA3, RPS6KC1, RSL24D1, RSRP1, RTL10,
RUNX1, RYBP, S100PBP, SACS, SAMD4A, SASS6, SATB2, SCFD2, SCN9A, SDHA, SDHC, SEC31A, SEC62, SELENOI, SEM1, SENP5, SETD2, SF1, SFMBT2, SFTPA2, SH3BP5, SH3KBP1, SIK3, SINHCAF, SLC11A2,
SLC24A4, SLC25A2, SLC25A33, SLC38A6, SLC9A1, SLMAP, SMAD2, SMARCA2, SMC6, SMCHD1, SMYD3, SNCA, SNRPA1, SNX14, SNX29, SOAT2, SORBS1, SORCS1, SORT1, SP3, SPATS2, SPIRE1, SPRED2, SPTBN1, SRSF10,
SRSF4, SSBP2, SSBP3, STAU2, STIM1, STIM2, STRN, STRN3, STX5, STX6, SUCO, SYNJ2, SYNRG, TAF15, TAF2, TAX1BP1, TBC1D22A, TBC1D5, TBCA, TBK1, TCF12, TCF7L2, TFB2M, TFDP2, THOC2,
THRAP3, TIMM23B, TKT, TM9SF4, TMCO1, TMED5, TMEM117, TMEM217, TMEM65, TMOD3, TMX3, TOM1L2, TOR1AIP2, TRA2B, TRAK1, TRIM33, TRPM7, TSC22D4, TTBK2, TTC3, TTF2, TTI2, TXNRD1, TYW1B, UBAP2,
UBE2D2, UBE2E1, UBE3C, UBE4B, UBXN2A, UBXN7, UIMC1, UNC13D, UNK, UPF2, USP14, USP15, USP24, USP34, USP4, USP6NL, USP7, VAPA, VPS13A, VPS16, VPS37A, VPS54, VTI1A, VWDE, WDR20,
XKR3, XPOT, XPR1, XRCC6, YARS1, ZC3H12C, ZC3H14, ZC3HAV1, ZCCHC17, ZDHHC9, ZER1, ZFC3H1, ZFPM2, ZNF207, ZNF235, ZNF398, ZNF566, ZNF609, ZNF655, ZNF800, ZNF83, ZNRF2, ZRANB3, ZZZ3

Down-regulated or lower (499):
AAGAB, ABCB10, ABCC4, ABHD2, ACACA, ACSM3, ACSS2, ACTN1, ACTR2, ADD3, ADGRV1, ADIPOR2, ADSS2, AEBP2, AFF1, AFG2A, AGO3, AKAP11, AKAP9, ALDH1A2, AMOTL1, ANK3, ANKRD11, ANP32B, AP2M1,
AP3B1, ARB2A, ARHGAP18, ARHGAP6, ASAP1, ASH1L, ASH2L, ASPM, ATG5, ATP13A3, ATP2B1, ATP6V0E1, ATXN2, ATXN7L1, BBX, BCAS3, BID, BIN3, BMAL2, BMP2K, BMPR2, BPTF, BRAF, BRD1, BRWD1,
BSG, CACUL1, CADM2, CALR, CANX, CAPNS1, CAPZB, CATSPERB, CAVIN1, CBX5, CCDC91, CDC27, CDC42BPA, CDK5RAP2, CDK6, CDT1, CELF1, CELF2, CENPF, CEP135, CEP170, CEP295, CEP57L1, CEP83, CERS2,
CFLAR, CHD9, CHEK2, CLASP1, CLINT1, CLIP1, CLTC, CNOT10, CNTNAP2, COP1, COPS2, COX8A, CR1L, CREM, CRK, CRKL, CRPPA, CTBP2, CTDSPL, CTNNA1, CUL3, CYB561, CYP20A1, D2HGDH, DCAF10,
DCAF12, DCAF6, DCHS2, DDX6, DENND5A, DIAPH1, DLG5, DNAH14, DNAJC1, DNAJC9, DNM2, DPP8, DSPP, DTL, E2F3, ECPAS, EEF2K, EGFL7, EGLN1, EIF2AK1, EIF2S2, ELOF1, ELP4, ENO1, ENOX2,
EPC2, EPHB6, ESYT1, ETV6, EXO1, EXOSC1, EZH2, EZR, FAM171A1, FAM178B, FAM20B, FBXL17, FBXO34, FDPS, FGF13, FLNA, FLT1, FNBP4, FNDC3A, FOSL1, FSCN1, FTH1, FTL, G3BP1, GABRE,
GAPDH, GATA2, GATA3, GATAD2A, GCN1, GDNF, GFOD1, GFOD2, GGA2, GIPC1, GLUL, GMPR, GNAQ, GNAS, GNB1, GOLGB1, GOLIM4, GPBP1, GPC5, H2AZ2, HBG2, HCFC1, HDAC2, HERC1, HMBS,
HMGA1, HMGCS1, HNRNPF, HPCAL1, HSP90AA1, HSP90AB1, HSPA9, HSPD1, HSPG2, ICA1, IFT172, IGF1R, INSIG1, IQGAP1, ITFG1, ITM2B, JADE1, JAK1, KATNBL1, KCTD11, KIDINS220, KIF20B, KIF5B, KLF1, KLHDC10,
KLHDC4, KLHL22, KMT2C, KNL1, KPNB1, KRI1, KRT18, KRT8, LARS2, LATS1, LCORL, LIMS1, LIN54, LMBR1, LMO2, LOC112694756, LPIN1, LRBA, LRIF1, LRRC41, LRRC8B, MADD, MAP1B, MAP3K4, MARCHF3,
MASTL, MAVS, MBOAT7, MCAM, MDM2, MDN1, MECP2, MED12, MED13, MED15, MEIS2, MELK, METAP1, METTL16, MFHAS1, MICU2, MLXIP, MND1, MPHOSPH9, MRPL13, MRPL4, MRTO4, MSH3, MTDH, MTFR1,
MTHFR, MUSK, MYO18B, MYO1D, MYO3B, NAA15, NAV1, NEK7, NEMF, NIPBL, NME7, NMU, NOL9, NPM1, NQO2, NR2C1, NRDC, NRIP1, NUCB1, NUP160, NUP214, NUP98, NVL, ODR4, OGFOD3,
ORC5, OTUD5, P2RX1, P4HB, PAFAH1B2, PAIP2, PARP4, PCDH9, PDCD6IP, PDLIM5, PDSS2, PEBP1, PEX26, PHACTR4, PHF19, PHF20L1, PI4KA, PITPNA, PKM, PLCL1, POLR1A, PPA1, PPARGC1B, PPIB, PPP1R9B,
PPP2R5E, PPP3CB, PPTC7, PRDX1, PRDX4, PRKRIP1, PRPF38B, PRPF40A, PRR14L, PSMA1, PSMB5, PTCD3, PTGES3, PTK2B, PTPN7, PUM1, PUM2, R3HDM1, RAB11FIP1, RAB27A, RAB7A, RABGAP1L, RB1, RBBP5, RBM12B,
RBM15, RBM19, RBPJ, RCC1, RDH11, RELN, REV3L, RFC2, RFX2, RFX3, RHAG, RHBDD2, RHEB, RHOA, RNASEH1, RNF115, RNF157, RNGTT, RNPS1, RPL11, RPL15, RPL19, RPL28, RPL29, RPL30,
RPL32, RPL34, RPL37, RPL37A, RPL39, RPLP0, RPN2, RPS12, RPS15, RPS16, RPS18, RPS19, RPS28, RPS29, RPS3, RPS5, RPS8, RREB1, RSF1, RTN4, SCAF11, SCAF4, SCAND3, SCARB1, SCD,
SCLT1, SDCCAG8, SEC63, SEMA4B, SENP7, SERINC3, SETX, SFT2D2, SGMS1, SIL1, SIPA1L1, SIRAL2, SLC16A1, SLC1A5, SLC25A1, SLC25A21, SLC25A37, SLC30A5, SLC35D4, SLC38A1, SLC39A11, SLC43A3, SLC6A6, SLC6A8, SLC7A11,
SMARCA4, SMC1A, SMC3, SMC4, SMG1, SMG5, SMURF2, SNRPD2, SOAT1, SON, SPG11, SPPL3, SQLE, SRPK2, SRRM1, SRSF3, ST3GAL2, ST6GAL1, ST8SIA6, STIP1, STK24, STON2, SUZ12, SZRD1, TAC4,
TACC1, TACC3, TAF1, TANC2, TAOK1, TAOK3, TAPBP, TASP1, TBC1D15, TBC1D20, TENM1, TEX10, TGOLN2, TIMP1, TLE5, TLN1, TM2D1, TM9SF3, TMBIM6, TMEM164, TMEM50A, TMOD1, TNPO3, TNRC6B, TPT1,
TPX2, TRAPPC12, TRIM24, TRPC4AP, TSG101, TTC17, TTC7B, TUBB, TUBB6, TUT4, TXNIP, UBE2L3, UBP1, UBR1, UCHL5, UROD, USP32, USP8, UTP6, VIM, VPS29, VPS35, WAC, WAPL, WDR45B,
WEE1, WNK1, WRN, WWC2, XPNPEP3, XRCC2, XRCC5, YEATS2, YJU2B, YTHDF2, YY1AP1, ZBTB11, ZEB2, ZFAND3, ZFYVE9, ZNF106, ZNF148, ZNF318, ZNF33A, ZNF451, ZNF518A, ZNF789, ZNF804A, ZSCAN5A

Set: K562 FLUOROURACIL 100NM 24H
